# pou5f1 20526341 human embryonic stem cells hesc lof human gpl6947 gse21135

Organism: Homo sapiens
Source: Enrichr library TF-LOF Expression from GEO
Set type: genes differentially expressed after knockdown, knockout, mutation or overexpression of the named gene
Resource: http://www.ncbi.nlm.nih.gov/geo/

Up-regulated or higher (612):
ABCC3, ABTB3, ACKR3, ACTA1, ACTL9, ACVR1C, ADAM19, ADAMTS1, ADAMTS9, ADARB1, ADGRA2, ADGRL2, ADGRL3, ADORA1, AFF1, AHNAK2, AKR1C2, AKTIP, ALDH1A3, ALPK2, AMOT, ANG, ANGPT2, ANKRD1, ANKRD46,
ANKRD6, ANLN, ANO4, ANXA3, APCDD1, APLNR, APOBEC3G, APPBP2, ARHGAP21, ARK2C, ARL4C, ARRB1, ASPH, ASS1, ATP11C, ATP2B4, ATP7B, ATP8B1, AVEN, AXIN2, AXL, B4GALT2, BARX1, BCAT1, BCDIN3D,
BCL7C, BGN, BIRC2, BMF, BMP2, BMPR2, BNIP3L, BRAF, BRD10, BTN2A1, C18orf54, C1orf198, C1QTNF6, C21orf91, C8A, CA2, CADM1, CADPS, CALB2, CALCR, CALD1, CALHM5, CAPN14, CAPZB, CASZ1,
CAV2, CAVIN4, CBFA2T3, CCDC32, CCDC85C, CCDC89, CCDC92, CCL11, CCN6, CCND2, CD8A, CDH11, CDH2, CDH6, CDKN2A, CDKN2B, CDX1, CEP112, CEP128, CEP170, CER1, CES1, CFAP206, CFAP410, CFLAR,
CGN, CHMP7, CHRM2, CIBAR1, CIPC, CITED2, CLDN11, CLIC6, CLN5, CMTM7, CNKSR3, CNTFR, CNTNAP2, CNTRL, COL4A1, COL5A1, COLEC12, COLGALT2, CORO2A, CPD, CPE, CPNE8, CRABP2, CRLF1, CSF1R,
CSMD1, CSRNP1, CST1, CTHRC1, CTNNB1, CXCR4, CYP1B1, CYP24A1, CYYR1, DAB2, DACH1, DACT2, DACT3, DBH, DBR1, DCAF6, DCBLD1, DENND2A, DIPK2A, DKK1, DKK3, DKK4, DLK1, DLX5, DNAAF9,
DNAH1, DNAI7, DNAJC15, DOCK7, DPY19L1, DSC2, DSP, DTWD2, DUSP10, DUSP6, DYNLT5, EDN1, EFEMP1, EFHD2, EFNB1, EFNB2, EGFLAM, EML1, ENC1, ENDOV, ENPEP, ENPP1, ENTREP1, EOMES, EPB41L3,
EPCAM, EPHA4, EPS8L1, EPSTI1, ERBIN, ERP27, EYA1, F2R, F2RL1, F3, F9, FAM107A, FAM110D, FAM114A1, FAM149A, FAM167A, FAM171A2, FAM217B, FAM43A, FAM89A, FBLN2, FBN2, FBXO22, FBXO40, FBXO5,
FBXO6, FERMT1, FGF17, FGF18, FGF8, FIGNL2, FLRT2, FLRT3, FMNL2, FNDC5, FOLH1, FOXA2, FOXC2, FOXE1, FOXF2, FOXG1, FOXJ2, FOXP4, FOXQ1, FREM1, FRMD4B, FRMD6, FRYL, FUT8, FZD2,
FZD8, FZR1, GAD1, GCNT1, GLIPR2, GLO1, GLYCAM1, GMPR, GNG11, GNPDA2, GPD2, GPR37, GPR83, GPRC5A, GREM1, GSC, GSTA1, GTF2A1, GYG2, HAND1, HAPLN1, HDAC9, HECTD2, HEG1, HERPUD2,
HPGDS, HS3ST3B1, HSPA12A, HSPA2, HTATIP2, ID2, ID3, IER3, IER5L, IGFBP5, IL17RD, IL1RAPL1, IL32, ING3, INPP4B, IRF2BP2, ISL1, ISM1, ITGA2, ITGAV, ITPRID2, ITPRIPL2, ITSN1, JAK2, JAM2,
KCNK1, KIF14, KIFAP3, KIT, KLF6, KLHL4, KRCC1, KRT16P2, KRT71, KRT75, LAMB1, LAMP2, LARP7, LAYN, LEMD1, LEPR, LGALS8, LGI1, LHX1, LHX4, LHX6, LIN54, LIPG, LIX1, LMO2,
LOC100128893, LOC152024, LOC401312, LONRF1, LOXL4, LPAR1, LPGAT1, LRATD2, LRIG3, LRP4, LRRC3, LRRC42, LTB, LZTS1, MACIR, MACROH2A1, MALT1, MAML3, MAMLD1, MAOA, MAP2, MAP3K1, MAP4K5, MARCKS, MARS2,
MASP1, MATN3, MBNL2, MEIS2, MEIS3, MERTK, METTL15, MGAT3, MID2, MINAR1, MIR1915HG, MIR9-1HG, MIXL1, MLPH, MMP7, MMP9, MN1, MOB1B, MOSPD2, MSMO1, MSX1, MUC6, MXRA7, MYC, MYCT1,
MYH9, MYL10, MYL4, MYO3A, MYOF, NCALD, NCAPG, NEBL, NEDD9, NFATC2IP, NHSL2, NIBAN2, NINJ2, NKD1, NKX3-2, NOD1, NOX4, NPSR1, NR0B1, NR2F2, NR4A2, NRSN1, NT5C2, NTF3, NTN1,
NTN4, NUAK1, NXN, OLFML2A, OR52A1, OSBPL8, OTULIN, OTX2, OXR1, P2RY1, P3H2, PAM, PAPPA, PAWR, PCDH10, PCDH7, PCDHB10, PCDHB13, PCMTD1, PDC, PDE3B, PDE4B, PDGFC, PDGFRB, PDLIM3,
PDLIM5, PDPK1, PDZD8, PHACTR2, PIK3CA, PITX1, PITX2, PJA1, PKDCC, PKP2, PLA2G12A, PLAC8, PLAGL1, PLEK, PLEKHG3, PLXNA2, PMEPA1, PPA2, PPFIBP1, PPL, PPM1H, PPM1K, PPP2R2C, PPP2R3A, PREPL,
PREX1, PRICKLE2, PRKACB, PRKD1, PROSER2, PRSS23, PSG6, PSTPIP2, PTCH1, PTCHD1, PTGER4, PTGIS, PTPDC1, PTPN21, PTPRD, PTPRF, PWWP2B, PXYLP1, QPCT, RAB11A, RAB11FIP1, RAB11FIP2, RAB27A, RAI1, RALGPS2,
RARB, RASGEF1C, RBM12B, RBMS2, RCAN2, RCN1, RDH14, RELN, REST, RFX3, RGL1, RGS16, RHBDL3, RHOB, RHOBTB3, RLN1, RNASE1, RNASE4, RNASE6, RNF145, RNF19A, RNLS, ROBO2, ROR2, RORA,
RORC, RPL37A, RPP38-DT, RUNX1, RYK, S100A3, S100A4, S1PR3, SAMD3, SAT1, SATB2, SCIN, SDC2, SDC3, SDHAP1, SEL1L3, SELENOP, SEMA5A, SEPTIN6, SERPINE2, SERTAD4, SESTD1, SFRP1, SH3BGRL2, SH3PXD2A,
SHISA2, SKIDA1, SLC10A4, SLC12A2, SLC16A3, SLC1A1, SLC1A3, SLC2A3, SLC35F5, SLC40A1, SLC4A7, SLC51B, SLC7A14, SLCO1C1, SLCO2A1, SLIT2, SLITRK5, SMAD5, SMARCD3, SMCHD1, SNX16, SNX25, SOWAHC, SOX17, SOX18,
SP5, SPOCK2, SPON1, SPRR4, SPRY1, SSBP2, SST, SSX1, ST3GAL3, ST8SIA4, STC1, STOM, STRA6, SUCLA2, SYNGR1, SYT1, SYT15, SYT7, TACSTD2, TAF9B, TAOK2, TBC1D2, TBX3, TC2N, TCEAL7,
TCEAL9, TCIRG1, TEK, TENM3, TEX2, TEX44, TFPI, TFPI2, TGFBR3, TGM2, TIAM1, TICAM1, TIMP3, TIPARP, TIPE1, TLR4, TM4SF1, TMEM123, TMEM218, TMEM229A, TMEM33, TMEM50B, TMOD1, TMTC1, TNC,
TNFRSF11B, TNFRSF19, TNNT1, TNNT2, TNXB, TOP2A, TRIM23, TSPAN7, TUBB2A, TWSG1, TXNIP, UBASH3B, UBE2J1, UBQLN4, UGT2B28, USP3, VCF2, VENTXP7, VIP, VPS13A, WIPF1, WLS, WNK1, WNT2B, XPNPEP1,
YPEL2, ZCCHC24, ZHX2, ZMIZ1, ZMYM6, ZMYND11, ZNF185, ZNF217, ZNF277, ZNF433, ZNF702P, ZNF704

Down-regulated or lower (375):
A1CF, ABCC2, ACER2, ACOX2, ACSL6, ACTL6B, ADORA2B, AFP, AHCY, AHSP, AIFM1, AKAP7, ALKBH2, AMIGO3, ANKRA2, ARHGAP22, ARK2N, ATG12, ATP2A3, B3GALT5, B3GNT1, BBS5, BCCIP, BCOR, BDNF,
BHLHE22, BRINP1, C1D, C1orf116, C1orf210, C2orf15, C8orf33, CAPN11, CASP10, CASP3, CAVIN3, CBR1, CBR3, CCDC172, CCL4L2, CCM2L, CCNA1, CCNI2, CD24, CD83, CDKN3, CEACAM1, CEMIP, CENPO, CFAP95,
CFD, CH25H, CHN1, CHORDC1, CHST8, CKMT1B, CLDN1, CMKLR1, COBL, COPS2, COQ8A, COX7C, CPEB1, CPT1A, CRYBG2, CSAG2, CTRL, CXCL11, CXCL12, CXCL5, CXCL6, CXCL8, CYB5D1, DAGLA, DBF4,
DEPTOR, DHX34, DHX58, DIAPH2, DKC1, DMRT2, DNAAF3, DNAJC12, DNMT3B, DOK5, DPPA2, DPYSL3, EFL1, EFNA3, EGR2, EIF2B2, EME1, EMG1, EPB41L4B, ERP29, ERVMER34-1, ESYT3, ETV5, ETV6, EYA3,
FAM124B, FAM220A, FAM24B, FAM43B, FILIP1, FOXA3, FOXH1, FOXI2, FOXO1, FRMD5, GADD45G, GAGE12I, GBA3, GCNT2, GDF3, GEMIN6, GH1, GLB1L3, GLDC, GLYAT, GNA14, GOLGA6C, GOLGA6L5P, GOLT1A, GPM6B,
GPR176, GPRC5B, GRM4, H3-3A, H4C2, HCLS1, HENMT1, HMX2, HSD17B4, HSD17B6, HTR3A, ICAM3, IDH3A, IFI44, IFI6, IFIH1, IFIT1, IFIT2, IFIT3, IL17RE, INKA2, IQSEC2, ITPK1, JARID2, JAZF1,
KAZN, KCNK7, KCNN1, KCNN2, KLHL3, KLRG1, LIAS, LIM2, LIPT1, LMCD1, LOC100509303, LOC643201, LOC729860, LRAT, LRRC17, LRRC26, LRRTM1, MAG, MAN1C1, MAP4K1, MCM2, MCOLN2, METTL13, MGME1, MID1,
MINDY2, MOCOS, MPP1, MPPE1, MRAP2, MRPL34, MRPL57, MRPS21, MRPS30, MRPS9, MSC, MT1A, MT1E, MT1F, MT1G, MT1X, MTA3, MTIF3, MTMR1, MTPAP, MYCN, MYH2, NCF1C, NDUFAF6, NDUFAF7,
NECAB1, NECTIN3, NFKBIB, NFYC, NIPBL, NKX2-1, NME1, NMNAT2, NPFFR2, NPTX1, NPY5R, NQO2, NR5A2, NSG1, NSUN7, NUCLEOLIN, OGDH, OR6K6, ORC5, ORMDL1, PAGE2, PAIP2, PAK1, PANK2, PARD6A,
PARM1, PARVG, PATZ1, PCDH18, PCDHGA1, PCNX2, PCP4, PCSK6, PDE4C, PDHA2, PDZD4, PEX39, PGAP2, PHC1, PI4K2A, PIERCE1, PIF1, PIGY, PIM2, PIMREG, PLAAT3, PLCL2, PLD5, PLEKHG6, PLIN2,
PMS2, PMS2P2, POLI, POLR1C, POLR2G, POU5F1, PPM1B, PPM1J, PRDM14, PRKACB, PRSS12, PSMB8, PTGFRN, PTPRE, PYCR2, RAB19, RAB31, RAB7A, RAB8A, RABL2A, RASL11B, RBPJ, RECQL5, RFPL1, RFXANK,
RGN, RGS2, RIMKLA, RINL, RIPK1, RMND5B, RN7SK, RND1, RND2, RNF11, RNF114, RNF208, RNF6, RPP25, RTN4IP1, RUNX1T1, RUNX2, SCN2A, SEMA4D, SEPHS1, SERPINB9, SETD4, SFRP2, SH3TC2, SIGIRR,
SKA3, SLC16A10, SLC17A2, SLC22A23, SLC25A21, SLC27A2, SLC30A1, SLC35A2, SLC37A1, SLC51A, SLC52A1, SMN2, SNX16, SOX2, SP8, SPARCL1, SRA1, STAMBPL1, STEAP1, STOX2, STYX, SULF1, SUPT7L, SURF6, SYT6,
TAP1, TCAIM, TCTN3, TENT5B, TEPSIN, TFAP4, TGIF1, THSD4, THY1, THYN1, TMEFF2, TMEM116, TMEM125, TMEM208, TMSB4Y, TOM1L1, TOX, TP53I3, TRIM21, TRIM54, TSHZ3, TSR2, TTC23L, TTF1, U2AF1L4,
UBTF, UNC5B, USP44, UTF1, UTP14A, VSNL1, WASHC2C, WDR12, WIPF2, WSCD1, WWP2, XRN1, ZIC5, ZKSCAN7, ZNF211, ZNF470, ZNF525, ZNF585A, ZNF589, ZNF696, ZNF761, ZNF770, ZSCAN2, ZSCAN32, ZXDB

Study: GSE21135
